# schizophrenia DOID-5419 human GSE12679 sample 542

Organism: Homo sapiens
Source: Enrichr library Disease Perturbations from GEO
Set type: genes differentially expressed in disease samples or models against controls
Resource: http://www.ncbi.nlm.nih.gov/geo/

Up-regulated or higher (296):
A2M-AS1, ABCG2, ACAA1, ACSL3, AKR1B1, ANAPC13, ANKRD17, ANKRD20A9P, ANKRD33B, ANKRD34C, ANKRD36, ANO3, ANP32B, AP3S1, ARMC1, ARMCX2, ARMCX6, ATAD1, ATG101, ATL1, ATP1B1, ATP5F1B, BAIAP2-DT, BEX1, BICRAL,
BTN3A2, C11orf87, C1orf122, C2CD2, C2orf80, CA10, CABLES2, CADPS2, CALB1, CBLN2, CCNB1IP1, CCPG1, CDH18, CDK2AP1, CDO1, CENATAC, CERS1, CHKB-CPT1B, CHRDL1, CIAO2A, CLDN5, CNEP1R1, CNIH1, CNRIP1, CNTN3,
COL16A1, COL24A1, COX16, CREG2, CRELD2, CSRP2, CT45A1, CYFIP1, CYP46A1, DACH2, DCLK1, DCTN3, DDHD2, DIABLO, DNAAF10, DPP10, DPP10-AS1, DROSHA, DYNC1I1, EEF1B2, EEF1D, EEF1G, EIF2D, ELOVL4, ENO2,
ENTPD6, EOMES, ERC2, ERMARD, FAM169A, FAM171A1, FAR2P2, FEZ2, FGF13, FKBP1B, FOCAD, FRMD5, FSTL5, GABRA1, GALNT11, GAPDHP62, GDA, GGNBP2, GIMAP7, GLT1D1, GOLT1B, GPATCH1, GPD1L, GPR17, GPRASP2,
GRP, GSDME, GTPBP6, GUCY1A1, HDHD2, HERC2P9, HEY1, HMGN2, HNRNPA1P10, HSPA14, HTR2A, IL40, INAFM1, ISCU, ITGB3BP, ITM2A, KCNJ4, KCNT2, KDELR2, KIF5C, KIF9, KISS1R, KMT2E, KTN1, LDHA,
LHFPL3, LIN7B, LINC00623, LINGO2, LMO2, LOC100288009, LOC100288310, LOC100288745, LOC100505759, LOC100506019, LOC100507557, LOC100509558, LOC101927151, LOC101928307, LOC101930071, LOC220729, LOC286437, LOC389765, LOC642361, LOC648556, LOC653602, LOC90784, LRIF1, LRP1B, LRRC47,
MAGEE1, MAP3K4, MEF2C, MLLT11, MORC2, MRPL48, MTERF3, MXI1, NAP1L3, NCR3LG1, NDEL1, NDUFA6, NDUFS6, NPIPB5, NPM1, NPY, NRBP2, NUAK1, OAT, OFD1, P2RY14, PANK1, PAQR6, PCDH9, PCDHB16,
PCDHB5, PDF, PDZD2, PDZRN4, PFKM, PFN2, PGAM1, PHF14, PIN4, PJA2, PLEKHJ1, PLGLA, PNMA8A, PODXL, POLB, PPIG, PPL, PRAG1, PRRC2C, PSMD6-AS2, PTEN, PTGES3, PTMAP5, PTS, PURG,
RAB11A, RAB2A, RAB40B, RASD1, RASL10A, RASSF3, RBFOX1, RITA1, RMDN3, RMI1, RNF175, RNF182, ROBO1, RPL3, RPS19BP1, RPS25, RPS6, RPS6KL1, RPS8, RRP36, RUNDC3B, SAC3D1, SAT2, SATB1, SCG5,
SCN3B, SEC31B, SERPINI1, SH3GL2, SHLD2, SLC12A5, SLC16A14, SLC25A3, SLC39A10, SLC6A13, SLC9A6, SLITRK1, SLITRK5, SNAP91, SNURF, SNX10, SNX21, SOD1, SOX8, SPATA2, SPHAR, SRP19, STARD7, STIMATE, SV2A,
SYT1, TAF7, TCEAL4, TERF1, TIAM1, TIMM17A, TM9SF2, TMED10, TMEFF2, TMEM184C, TMEM216, TMEM42, TMEM69, TMUB1, TOMM5, TOP2B, TPRG1L, TRAK2, TRIAP1, TRIM73, TST, TSTD1, TULP3, UBAP2, UBE2E2,
UBE2QL1, UBQLN2, UHRF2, USP14, USP54, VAMP4, VOPP1, VSIR, VSNL1, WSB2, XKR4, ZBTB41, ZDHHC11, ZMPSTE24, ZNF23, ZNF329, ZNF410, ZNF420, ZNF700, ZNF791, ZRANB2

Down-regulated or lower (304):
ABI3, ACKR3, ACOT9, ACSBG1, ADAMTS1, ALDH8A1, ANXA8, APLNR, ARHGAP45, ARL17B, ASAH2B, ASPA, ASTE1, ATP5MK, ATXN1L, BAG3, BCLAF3, BDKRB2, BEX5, BID, BOLA2, BOLA3, BTBD1, BZW1, C10orf88,
C11orf96, C15orf40, C1R, C21orf91, C9ORF38, CA2, CARD6, CASP4, CASP7, CBFB, CCL8, CCN1, CD63, CD83, CDR2, CEBPB, CEBPD, CFAP20, CFC1, CH25H, CHSY3, CHURC1, CISD2, CLGN, CMPK2,
CNDP1, COL9A2, COPB1, COX7A1, CRIM1, CRNDE, CRTAC1, CRY1, CSF2RB, CSF3, CT45A3, CTSS, CXCL1, CXCL10, CXCL11, CXCL8, CXCL9, DAND5, DDX47, DEMA1, DGKD, DIPK1A, DIPK1C, DNAJC1, DPM1,
DPPA3, DUSP28, DYNLL2, DYNLT2B, EBAG9, ELOVL7, EVI2A, EXOSC8, FAM177A1, FAM229B, FLJ23865, FOXQ1, FOXR2, FYTTD1, GADD45B, GAR1, GARRE1, GBE1, GBP1, GBP2, GBP3, GCH1, GEN1, GFOD1, GNAZ,
GNPAT, GOLGA6L2, GYG1, H3-3B, HBB, HBD, HBG2, HERC5, HIF1A, HIGD1A, HLA-A, HLA-B, HLA-DPA1, HRCT1, ID2B, IER2, IER3, IFI44, IFIT3, IFIT5, IGDCC4, IL15RA, IL6, IPCEF1, IRF1,
IRF7, ISG15, ISG20, ITGAV, JOSD1, JUN, JUNB, KCNQ4, KCNS2, KLF4, KLHDC8B, KRT10-AS1, KYAT3, LAMB2, LANCL3, LAP3, LAS1L, LGALS1, LHX2, LINC00327, LINC00592, LINC01003, LINC01305, LINC01551, LOC100129550,
LOC100130331, LOC100130856, LOC100131262, LOC100133130, LOC100288985, LOC100505584, LOC100507625, LOC100509814, LOC101927310, LOC153682, LOC200609, LOC283045, LOC283516, LOC283713, LOC285074, LOC654342, LOC728073, LRRC3B, LYRM1, MAFF, MARCHF11, MED11, MEIS3P1, MFSD1, MICA,
MIR155HG, MIR4435-2HG, MKNK1, MLKL, MMGT1, MOSMO, MRPL33, MRPL53, MRPS21, MRPS7, MSN, MT1H, MT1HL1, MT1X, MT2A, MTFP1, MTHFD2, MX1, MYL12A, NAMPT, NANOG, NARS1, NDN, NDUFA12, NELFE,
NFKBIZ, NHP2, NIBAN1, NLRC5, NPTN-IT1, NUDCD2, NUDT15, OR7D2, ORC6, PDHX, PDSS2, PIGP, PLAAT1, PLSCR1, PNPLA8, PPIC, PRR34-AS1, PRRT3, PSMB8, PSMB9, PUDP, PUS7, RAB13, RAB33B, RABAC1,
RAD21-AS1, RBCK1, RBPMS2, RGL1, RHCE, RILPL2, RLIM, RND3, RNF150, RNF32-DT, RPL13P5, RPL22L1, RPL36AL, RPS3, RTP4, S1PR3, SAMD9L, SAT1, SCARNA15, SCYL3, SDHAP2, SEC13, SEC23B, SEC24B, SERINC5,
SERPINA3, SERPING1, SHOX, SIDT2, SKP2, SLC22A5, SLC25A25-AS1, SLC36A4, SLCO1C1, SLITRK3, SMCO4, SMIM17, SNORD104, SNRPG, SOD2, SPA17, SPIN4, SPPL2A, SQOR, SS18L2, STYK1, SYCE1L, TAC1, TAP1, TCIRG1,
TENM2, TENT5A, TEX10, TFEB, THBS2, TIFA, TIPARP, TIPE1, TMEM258, TNFAIP3, TNFSF10, TOGARAM1, TOX3, TTC19, TUBB6, UBE2A, UBXN7, VCAM1, VIP, VPS4B, WARS1, WIF1, ZMAT2, ZNF189, ZNF260,
ZNF302, ZNF35, ZNF432, ZNF738

Study: GSE12679
